Organism: Mus musculus
Source: Enrichr library RNAseq Automatic GEO Signatures Mouse
Set type: genes differentially expressed between conditions of a GEO RNA-seq study

Up-regulated or higher (250):
Mllt3 Kcnt1 Zap70 Tmem234 Pdk1 Hmox1 Rims3 Cd74 Ly6a Scd1 Adgrb2 Npepl1 Trbv3 4930447C04Rik Cd59a Fads2 Nr4a1 Adrb1 Zkscan7 Klrb1c Man2c1 Pcsk4 Ms4a3 Kcng2 Klrk1
C1qb Igkv4-70 Tlcd4 Tnni3 Gm7061 Mri1 Gimap5 Rapgef4 Aloxe3 Igkv5-48 H2-Oa Ywhaq-ps3 Mt2 Ccl8 Rps23 Cr2 Gm6882 Txndc5 P4htm B3glct Il9r Styxl1 Ca1 Marveld2 Rpl27
Noxred1 Habp4 Cd3g H2ac12 Spocd1 Eomes Itgad Rpl28 C1qa Gal3st2b Btnl2 Abcc10 Rpl18 Trap1a C1qc Gimap8 Gm2619 Msl3l2 Syt14 Gad1 Grap2 Rimkla Hpn Rps21 Cdkn2a
Htr2a Pld3 H2bc15 Bank1 Nprl3 Pbx3 Uba52 Rpl18a Zfp318 Rps12-ps3 Bend5 Fcmr Trdv4 Icos Cenpv Hoxb6 Rasgrp3 Il21r Hdac1-ps Rec8 Itgae Eif3j1 Ptpdc1 Mrm1 Nrg1
Kctd2 H2-Eb1 Cxcr3 Gm11620 Zg16 Shank1 Pou6f1 Gimap7 Clgn Myc Matn2 Phactr3 Crip3 Btn1a1 Fcer2a Trgv4 Shtn1 Ttc39a Zfp992 Slc46a3 Cd163 H2-Eb2 H2-DMa Asns Ighd
Peg12 Gm20458 Plppr3 Afp Klrb1b Gm12918 Lax1 H2-Q6 Gpd1 Hspa12a Gzma Gm20547 Btla Zfp783 2410002F23Rik Trgc1 Fcgbp Cirbp Tnxb Ciita Rps28 Gm6741 Cacna1s Dkkl1 Cxcr5
Lrrc9 H2-DMb2 Axl Adam33 Bcl2l14 Ccr6 Faah Trim7 Gm18342 Ppp1r15a AC109138.1 Bex1 Cidec Trim46 Pcolce2 Rab30 BC051142 Gkap1 Igkv12-44 Rplp0 Mrap BC002163 Ier5 Rpl10a Hoxa1
Polr1b Zfp831 Rnf11 Kcnip2 Cd6 Slc1a4 Fam217a Ms4a4b H2-Aa Bpgm Rsad1 Ankmy1 Dsp Ryr2 Igkv3-10 H2-Ob Chp2 Slco2b1 Ephx1 Egr1 Vcam1 Ccl2 Klra8 Hemk2 H2-Q7
Dtx3 Nudt19 Gimap4 H2-Ab1 Col14a1 Gimap1 Carns1 Runx1t1 Serpina3g Entpd6 Ddx25 Susd2 Bex4 Sphk1 Nlrc3 Nefh Bmpr1a Angel1 Sh3yl1 Siglec1 Snx31 Tha1 Lta Ffar1 Uba52rt
Ryk Ighv14-3 Elavl4 Lck Gm44911 Pdia2 Trdc Pxdc1 Ppcs Gdf15 Stac2 Ndst3 6030468B19Rik Gimap6 Hnf4a Atpsckmt Slc5a9 Pnpo Cd247 Gzmb Cela1 Hexd Ccl5 Tlr1 Atp5mc2

Down-regulated or lower (250):
3110070M22Rik, Actb-ps1, Acvr2b, Adamts17, Adgrl3, Aff1, Ago3, Akr1c14, Ankrd13d, Ankrd50, Ap1g1, Arid3a, Arl5b, Atp6-ps, B230219D22Rik, Baz2b, Bcam, Bcl9, Bcr, Brd10, Brd3, Brwd3, C6, Ca8, Calhm5,
Castor2, Ccdc150, Cdk5rap2, Celsr2, Cep170, Chml, Cip2a, Cldn10, Clec16a, Cnot12, Col4a3, Cox6a2, Cpap, CR974586.1, Creb5, Crispld1, Crocc, Csgalnact1, Cspg4, Cyp39a1, Cyth1, Dcdc2b, Dcstamp, Ddr2, Dnai7,
Dusp5, E2f7, Edem3, Ehd4, Emp2, Eps8l2, Ets2, Fam110d, Fam72a, Fgf11, Fhod1, Flnb, Flrt2, Fmod, Fnbp1l, Foxm1, Fras1, Fzd5, G2e3, Gas7, Gfod1, Gm10039, GM10040, Gm13864, Gm14567,
Gm16199, Gm17131, Gm18190, GM20388, Gm21596, Gm21748, GM21860, Gm2223, Gm28437, Gm4202, Gm42878, Gm525, Gm5590, Gm6863, Gm9531, Gm9821, Gng14, Gpc2, Gpc6, Gper1, Gpr161, Gpr171, Gpr4, Gramd2a, Gvin-ps5,
H4c17, Hdac1, Helz, Hivep1, Hmcn1, Hmgb1-ps2, Ighv1-19, Ighv1-42, Ighv11-2, Ighv5-17, Ighv5-2, Ighv6-3, Ighv8-6, Ighv8-8, Ighv9-4, Igkv10-95, Igkv14-126, Itga6, Kank4, Katnip, Kcnq1, Kcnq3, Kif13b, Kif3c, Knl1,
Kpna2rt, Lama5, Lhx1, Lnpep, Lrrc1, Lrrc17, Ltk, Map2k6, Marcks, Mark1, Mctp2, Med14, Mfap1a, Mid1, Mill2, Mlxip, Mmgt2, Moap1, mt-Nd2, Mt3, Mtrnr2l7, Nanp, Ndufs5, Nipbl, Nrxn1,
Nup210l, Nusap1, Nxnl1, Olfml2b, Onecut3, Oscar, Oscp1, Pacc1, Pals1, Pcdhga12, Pcdhga3, Pheta1, Phf2, Pik3ca, Plcb3, Pnpla8, Podxl, Pou2af3, Ppp1ccb, Pramel4, Prkcb, Prkcz2, Prr11, Prss36, Ptprs,
Rab3b, Rap1gap, Rbm12b2, Reep2, Ret, Rgs5, Rgs7bp, Rnd2, Rnf152, Ro60, Robo1, RP24-77E13.4, Rpl10, Rpl17-ps5, Rprd1a, Rps27a-ps3, Rsf1, Rtn4rl2, Serpine2, Sfrp4, Sft2d2, Sh3rf1, Skint3, Slc16a11, Slc26a7,
Slc37a2, Slc38a2, Slc6a2, Smarca1, Sncaip, Snx6, Spmip8, Spred3, Spty2d1, St8sia4, Stap2, Steap4, Stk3, Sulf1, Syk, Synpo2, Syt9, Tceanc2, Tex52, Thap2, Thoc2, Thrap3, Tln2, Tlr12, Tmem164,
Tmem35b, Tpm4, Trim16, Trip10, Trpa1, Tshz2, Tspan14, Tspan2, Uba6, Upk1b, Vps13b, Vwa1, Washc4, Zbtb8a, Zeb2, Zfp260, Zfp329, Zfp334, Zfp607a, Zfp608, Zfp760, Zfp871, Zfp934, Zfp970, Zhx2

Set: Bone Marrow Phc2 Knock GSE128705 1
Study: GSE128705
